Organism: Mus musculus
Source: Enrichr library HDSigDB Mouse 2021
Set type: gene signatures collected for Huntington's disease research
Resource: https://www.hdinhd.org/

Genes (21):
- B3gat1 (beta-1,3-glucuronyltransferase 1)
- Cdkl2 (cyclin dependent kinase like 2)
- Kcnj13 (potassium inwardly-rectifying channel, subfamily J, member 13)
- Cntn6 (contactin 6)
- Grk4 (G protein-coupled receptor kinase 4)
- Abcb8 (ATP-binding cassette, sub-family B member 8)
- Skap2 (src family associated phosphoprotein 2)
- Ttr (transthyretin)
- Aqp1 (aquaporin 1)
- Klhl1 (kelch-like 1)
- Abcf2 (ATP-binding cassette, sub-family F member 2)
- Poglut2 (protein O-glucosyltransferase 2)
- Steap4 (STEAP family member 4)
- Taf4b (TATA-box binding protein associated factor 4b)
- B4galt7 (beta-1,4-galactosyltransferase 7)
- Tnnt2 (troponin T2, cardiac)
- Kcng1 (potassium voltage-gated channel, subfamily G, member 1)
- Asl (argininosuccinate lyase)
- Tmem72 (transmembrane protein 72)
- Htr2c (5-hydroxytryptamine (serotonin) receptor 2C)
- Ptprh (protein tyrosine phosphatase receptor type H)

Gene set: Up-regulated Genes In Striatum Of 2 Mon HD Q175 Mice Vs Q20 PMID26900923
Study: PMID:26900923
